BRD-K92571446_WZ-3105_HA1E_24_h_1.11_um
Homo sapiens, Harmonizome dataset LINCS L1000 CMAP Signatures of Differentially Expressed Genes for Small Molecules

Set type: small molecule perturbation
Association: gene-small molecule associations by differential expression of gene following small molecule perturbation
Measurement: gene expression by L1000 assay

Increased expression (149):
- 1060P11.3
- A2M (alpha-2-macroglobulin)
- ACKR3 (atypical chemokine receptor 3)
- ADH1B (alcohol dehydrogenase 1B (class I), beta polypeptide)
- ADIRF (adipogenesis regulatory factor)
- ALDH5A1 (aldehyde dehydrogenase 5 family member A1)
- ANGPTL2 (angiopoietin like 2)
- APOC2 (apolipoprotein C2)
- AQP1 (aquaporin 1 (Colton blood group))
- AREG (amphiregulin)
- ARHGAP32 (Rho GTPase activating protein 32)
- ARL4C (ARF like GTPase 4C)
- ASPN (asporin)
- AZGP1 (alpha-2-glycoprotein 1, zinc-binding)
- BCL6 (BCL6 transcription repressor)
- BLNK (B cell linker)
- BSG (basigin (Ok blood group))
- BTG2 (BTG anti-proliferation factor 2)
- CA1 (carbonic anhydrase 1)
- CA2 (carbonic anhydrase 2)
- CALB1 (calbindin 1)
- CAST (calpastatin)
- CAV1 (caveolin 1)
- CD52 (CD52 molecule)
- CD9 (CD9 molecule)
- CEBPD (CCAAT enhancer binding protein delta)
- CFD (complement factor D)
- CHI3L1 (chitinase 3 like 1)
- CLEC11A (C-type lectin domain containing 11A)
- CLU (clusterin)
- COL1A2 (collagen type I alpha 2 chain)
- COL3A1 (collagen type III alpha 1 chain)
- CPE (carboxypeptidase E)
- CST3 (cystatin C)
- CYP2J2 (cytochrome P450 family 2 subfamily J member 2)
- EGFL6 (EGF like domain multiple 6)
- EGR1 (early growth response 1)
- EMP1 (epithelial membrane protein 1)
- ENPP2 (ectonucleotide pyrophosphatase/phosphodiesterase 2)
- EPAS1 (endothelial PAS domain protein 1)
- ERBB4 (erb-b2 receptor tyrosine kinase 4)
- ESR1 (estrogen receptor 1)
- F3 (coagulation factor III, tissue factor)
- FAM107A (family with sequence similarity 107 member A)
- FBLN1 (fibulin 1)
- FBP1 (fructose-bisphosphatase 1)
- FEZ1 (fasciculation and elongation protein zeta 1)
- FGFR3 (fibroblast growth factor receptor 3)
- FGL2 (fibrinogen like 2)
- FHL1 (four and a half LIM domains 1)
- FLT1 (fms related receptor tyrosine kinase 1)
- FOLR1 (folate receptor alpha)
- FOS (Fos proto-oncogene, AP-1 transcription factor subunit)
- FOXF1 (forkhead box F1)
- FRY (FRY microtubule binding protein)
- GLUL (glutamate-ammonia ligase)
- GM2A (ganglioside GM2 activator)
- GNLY (granulysin)
- GPM6A (glycoprotein M6A)
- GPM6B (glycoprotein M6B)
- GPR37 (G protein-coupled receptor 37)
- H1-2 (H1.2 linker histone, cluster member)
- HACD3 (3-hydroxyacyl-CoA dehydratase 3)
- HES1 (hes family bHLH transcription factor 1)
- HSD11B1 (hydroxysteroid 11-beta dehydrogenase 1)
- ID3 (inhibitor of DNA binding 3)
- IDS (iduronate 2-sulfatase)
- IFITM1 (interferon induced transmembrane protein 1)
- IGFBP2 (insulin like growth factor binding protein 2)
- IL1A (interleukin 1 alpha)
- IL1RN (interleukin 1 receptor antagonist)
- IRF6 (interferon regulatory factor 6)
- ITFG1 (integrin alpha FG-GAP repeat containing 1)
- ITM2C (integral membrane protein 2C)
- JADE2 (jade family PHD finger 2)
- JAG1 (jagged canonical Notch ligand 1)
- JAM2 (junctional adhesion molecule 2)
- KCNJ2 (potassium inwardly rectifying channel subfamily J member 2)
- LAMP3 (lysosome associated membrane protein 3)
- LGALS3 (galectin 3)
- LTBP1 (latent transforming growth factor beta binding protein 1)
- LYN (LYN proto-oncogene, Src family tyrosine kinase)
- MAN1A1 (mannosidase alpha class 1A member 1)
- MDFIC (MyoD family inhibitor domain containing)
- MEF2C (myocyte enhancer factor 2C)
- MEIS1 (Meis homeobox 1)
- MEIS2 (Meis homeobox 2)
- METRN (meteorin, glial cell differentiation regulator)
- MMP12 (matrix metallopeptidase 12)
- MMP9 (matrix metallopeptidase 9)
- MT1E (metallothionein 1E)
- MT1F (metallothionein 1F)
- MT1H (metallothionein 1H)
- MT1X (metallothionein 1X)
- NEBL (nebulette)
- NR4A2 (nuclear receptor subfamily 4 group A member 2)
- NT5E (5'-nucleotidase ecto)
- PCDH17 (protocadherin 17)
- PCSK1 (proprotein convertase subtilisin/kexin type 1)
- PERP (p53 apoptosis effector related to PMP22)
- PGK1 (phosphoglycerate kinase 1)
- PHLDA1 (pleckstrin homology like domain family A member 1)
- PKP2 (plakophilin 2)
- PLVAP (plasmalemma vesicle associated protein)
- PPT1 (palmitoyl-protein thioesterase 1)
- PRKAR2B (protein kinase cAMP-dependent type II regulatory subunit beta)
- PRKCB (protein kinase C beta)
- PTN (pleiotrophin)
- PTPRC (protein tyrosine phosphatase receptor type C)
- RAMP1 (receptor activity modifying protein 1)
- RARRES2 (retinoic acid receptor responder 2)
- RASGRP1 (RAS guanyl releasing protein 1)
- RBP1 (retinol binding protein 1)
- RBP4 (retinol binding protein 4)
- RCAN2 (regulator of calcineurin 2)
- RGCC (regulator of cell cycle)
- RGS16 (regulator of G protein signaling 16)
- RGS5 (regulator of G protein signaling 5)
- RNASET2 (ribonuclease T2)
- S100A8 (S100 calcium binding protein A8)
- S100A9 (S100 calcium binding protein A9)
- SCG2 (secretogranin II)
- SCNN1A (sodium channel epithelial 1 subunit alpha)
- SEL1L3 (SEL1L family member 3)
- SELENBP1 (selenium binding protein 1)
- SELENOP (selenoprotein P)
- SERPINA3 (serpin family A member 3)
- SERPINF1 (serpin family F member 1)
- SERPING1 (serpin family G member 1)
- SLC6A8 (solute carrier family 6 member 8)
- SNX10 (sorting nexin 10)
- SOX17 (SRY-box transcription factor 17)
- SPARCL1 (SPARC like 1)
- STC1 (stanniocalcin 1)
- SULF1 (sulfatase 1)
- TF (transferrin)
- TGFB1 (transforming growth factor beta 1)
- THY1 (Thy-1 cell surface antigen)
- TIMP3 (TIMP metallopeptidase inhibitor 3)
- TMEM231 (transmembrane protein 231)
- TMEM47 (transmembrane protein 47)
- TNNT1 (troponin T1, slow skeletal type)
- TOX (thymocyte selection associated high mobility group box)
- TPBG (trophoblast glycoprotein)
- TYROBP (transmembrane immune signaling adaptor TYROBP)
- VEGFA (vascular endothelial growth factor A)
- WLS (Wnt ligand secretion mediator)
- ZNF331 (zinc finger protein 331)
- ZNF91 (zinc finger protein 91)

Decreased expression (67):
PEG10, HMGCS1, SNX11, AURKA, DKK1, TARS1, APOBEC3B, NUP62, TNPO1, HOXC6, CCNA2, HSPA8, LSM6, RNPS1, KCNJ16, CHEK2, CLTA, IGFBP4, NKX3-1, KRT7, WDR6, QPCT, DLGAP5, TRAPPC3, CYP1B1,
TCN1, MALL, KRT15, VRK1, RPL36AL, KIF20A, EAPP, H2AX, BLMH, HOXC10, SACS, MARCKS, CSE1L, TNFRSF10B, GABRP, PAX8, NTRK2, RRAS2, ABL1, TIMM9, CD24, AKR1B10, RBPMS, DEGS1, TFPI2,
PCM1, AKR1B1, CDC25B, NXN, COA3, KRT10, EIF5A, GNAS, TXNDC9, HNRNPA1, FHL2, PACSIN2, USP1, LAPTM4B, TBC1D4, CYTL1, ALDH1A1
